Organism: Mus musculus
Source: Enrichr library RNAseq Automatic GEO Signatures Mouse
Set type: genes differentially expressed between conditions of a GEO RNA-seq study

Up-regulated or higher (250):
2610005L07Rik, 4933427I04Rik, 6820431F20Rik, Aacs, Actg1, Adamts15, Ak4, Aldoa, Alkbh1, Amotl2, Apex1, Arhgap45, Arrdc3, B3gnt7, Bms1, Bnip3, Brd2, Bub1b, Bzw1, Calr, Cand1, Caprin1, Ccn1, Ccnd2, Ccne1,
Ccnl1, Cct3, Cd209c, Cdc25a, Cdca5, Cdx2, Col18a1, Cse1l, Cul4b, Cxcl12, Cyp51, Dcaf12l1, Ddx18, Ddx39b, Dek, Dhx9, Dipk2a, Dtl, Dusp1, Dusp5, Dynll1, E030030I06Rik, Eef1d, Egln1, Egr1,
Eif4a1, Eif4a2, Eif4g1, Eif4g2, Eif5, Eno1, Eno1b, Exo1, Fasn, Fignl1, Flna, Fos, Fzd10, G2e3, Gbx2, Gm11331, Gm13988, Gm15459, Gm21092, Gm4735, Gm6483, Gm8355, Gnl3, Gpx4, Greb1l,
Grsf1, Grwd1, H1f2, H2ac25, Hells, Hk2, Hmga2, Hmgcr, Hmgcs1, Hmgn2, Hnrnpa1, Hnrnpab, Hnrnpc, Hnrnpdl, Hnrnpf, Hnrnph1, Hnrnpl, Hsd17b7, Hsp90aa1, Hsp90b1, Hspa5, Hspa8, Hspd1, Hsph1, Id1,
Id2, Idi1, Insig1, Insm1, Irx3, Jun, Kat7, Kdm3a, Klf2, Klf6, Klhdc4, Klhdc7a, Kpnb1, Ldha, Ldlr, Lhpp, Lin28a, Lmnb1, Loxl2, Lss, Macroh2a2, Mapk1ip1l, Mcm4, Mcm5, Mcm7,
Mdn1, Meis2, Msmo1, Msx1, Msx2, Mt1, Mt2, Naa15, Nasp, Nifk, Nkx1-2, Noct, Nolc1, Nop2, Nop56, Ntn1, Nucleolin, Nudt4, Odc1, Id3, Or2y7, Orc1, Pcdh1, Pclaf, Pcyt2,
Peg10, Peg3, Pgam1, Phlda2, Pak1, Plekha2, Podxl, Polr1b, Porcn, Ppat, Ppp1r10, Pprc1, Prdx6, Prickle1, Prpf38a, Prtg, Rabggtb, Rangap1, Rbbp7, Rbm12, Rbm14, Rbm39, Rgma, Rhob, Rlim,
Rnps1, Rnps1-ps, Ror2, Rpl7l1, Rps6ka6, Rrm1, Rrm2, Rsrc2, Safb2, Sall2, Sall3, Sall4, Scd1, Scd2, Set, Sf3b3, Sirt1, Slbp, Slc16a3, Slc2a1, Slc2a3, Slc30a1, Slc38a6, Smn1, Snrpd1,
Snu13, Snx5, Son, Spry4, Sqle, Srsf10, Srsf2, Srsf3, Srsf7, Stard4, Sytl2, Taf1d, Tbrg4, Tbx3, Tceal8, Tfap2a, Tfap2c, Timcc, Tmpo, Tnfrsf19, Topors, Tpi1, Tpm4, Tra2b, Trim28,
Trim59, Tuba1b, Tubb4b, Tubb6, U2af2, U2surp, Ubc, Uhrf1, Uhrf2, Umps, Usp14, Usp28, Usp3, Utp14b, Vrtn, Wdr77, Wnt8a, Ythdc1, Ywhah, Ywhaq, Zdbf2, Zfp326, Zfp367, Zfp36l2, Zfp408

Down-regulated or lower (250):
Aars1, Abcc4, Abcg2, Abhd4, Abtb1, Ago1, Agpat3, Akt3, Aldh18a1, Aldh1l2, Ampd2, Ankrd44, Ap3b2, Hap1, Apoe, Arfgef2, Arhgef2, Arhgef3, Arl14ep, Arrdc4, Asah1, Asns, Atf5, Atf6, Atp10d,
Atp13a2, Atp1a3, Bcat1, Bmf, Calca, Calcr, Camk2b, Cars1, Cbx6, Cbx7, Ccng2, Ccny, Ccpg1, Cd59a, Cdh3, Cdkn1b, Cds2, Cebpg, Cep170b, Chac1, Chchd10, Chst15, Cnot12, Cnpy1, Cnr1,
Cox7a2l, Cpeb1, Crebrf, Cripto, Cs, Cth, Ctsd, Ctsl, Cyfip2, Dclk1, Ddit3, Degs1, Deptor, Desi2, Dhrs7, Dnmt3a, Dtna, Eef2, Ehd3, Eif2s2, Eif4ebp1, Emp2, Eomes, Epcam, Etnk1,
Etv1, Fam171b, Fbxl20, Fnip1, Ftl1, Gars1, Gch1, Ghitm, Glipr2, Gnai2, Gpd1l, Gpt2, Grina, Grn, Gstm1, H1f0, H2az2, Hdac5, Heca, Herpud1, Hhip, Hip1r, Hipk1, Iars1, Ifi30,
Igfbp2, Igsf3, Igsf8, Il17rd, Irs4, Itga6, Kat2b, Kazn, Kdm6b, Kif1a, Kif21b, Klc4, Larp1, Larp7, Larp7-ps, Lars2, Lbh, Lefty1, Lgr4, Lratd2, Lrig3, Maf1, Mafg, Maged2, Map1lc3b,
Mapkapk3, Mars1, Mef2d, Mib2, Mkrn1, Mogat2, Mroh1, mt-Co1, Psap, Mthfd2, Mthfr, Mycl, Nars1, Ncam1, Ndrg3, Nfe2l1, Npy, Nrcam, Ophn1, Optn, Otub2, Pck2, Pdcd4, Phf10, Phgdh,
Pipox, Pitx2, Pkdcc, Plekha1, Plekhg1, Plekhm1, Plk5, Pmepa1, Pnpla6, Pou5f1, Ppfibp2, Ppp1r15b, Prickle2, Prrc1, Psat1, Psph, Ptms, Lars1, Pycr1, Pycr2, R3hdm2, Rabac1, Radil, Rbpms2, Renbp,
Rftn2, Rims3, Rassf4, Rpl18a, Rps6ka2, Rsrp1, Sars1, Satb1, Scamp1, Scarb2, Serinc3, Serinc5, Serpinf1, Serpinh1, Sesn2, Sft2d2, Sh3bp4, Shisa3, Shmt2, Skil, Slc1a3, Slc1a4, Slc1a5, Slc23a2, Slc38a2,
Slc38a3, Slc39a8, Slc3a2, Slc6a15, Slc6a6, Slc6a9, Slc7a11, Slc7a1, Slc7a3, Slc7a5, Slc7a7, Snrpn, Snx30, Socs7, Sord, Sort1, Sox4, Spen, Stc2, Steap2, Stk40, Stmn1, Stom, T, Taok3, Tapbp,
Tars1, Tbc1d9, Tcn2, Tent5a, Tfdp2, Tmem63a, Tmx4, Tnfaip2, Trh, Trib3, Trim66, Uap1l1, Ubr7, Utrn, Vat1, Vegfa, Vldlr, Wbp2, Yars1, Ypel3, Zbtb18, Zbtb44, Zcchc24, Zfc3h1

Gene list: Modes Smad2 Nodal Chip GSE77454 6
Study: GSE77454
